# Rat whiteadipose 4 months vs 28 months GDS3102 aging:126

Organism: Rattus norvegicus
Source: Enrichr library Aging Perturbations from GEO
Set type: genes differentially expressed between older and younger samples
Resource: http://www.ncbi.nlm.nih.gov/geo/

Up-regulated or higher (294):
Rps19, Pdgfra, Septin7, Laptm5, Dync1li1, Rpl29, Ccl5, Cpeb4, Rps29, Tnni3, Cd59b, Gm2a, S100a6, Pltp, Rpl4, Slc25a5, Gzmb, Fcer1g, Mgst1, Rpl38, Hnrnpu, Rnaset2, Tcf4, Hmgn2, Plac8,
Rps28, LOC100362049, HBA1, Rpl35, Rps26, Rbm3, Tnnc1, Siglecf, Serbp1, Rpl31, Slfn3, Gstp1, Oxr1, Lpl, Cd53, Myl2, Rpl7, Rpl10, Sat1, Rps23, Il33, Gpx1, Hprt1, Hnrnph1, Serinc3,
Cryab, Gbp2, Rpl5, Cox7b, Ncoa4, Pbsn, Ubb, Snrpg, Id2, Arpc2, Rpl18a, Pla2g2a, Apoe, Il6st, Ctsa, Rbbp4, Rps18, Rplp0, H3f3b, Mb, Rpl11, Cpe, B3galnt1, Psmb9, B2m,
Wipf1, Siglecg, Cavin3, Degs1, LOC683399, Rpl41, Rps27, Errfi1, Inmt, Rbm39, Adamts5, Rbbp7, Gmfg, Rps14, Npm1, Ctnnb1, Btf3, Tek, Itgb2, Efemp1, Ifi27l2a, Rpl22, Cyp4b1, Rpl24, Rps4x,
Emcn, Rpl6, Ids, Rps6, Serpinb6a, Rps21, Rps15a, Ubd, Rps3a, Rbms1, Timp3, Mrc1, Rps8, Dhrs7, Rpl21, Rps16, Slpi, Selenop, Rpl32, Hbb-b1, Myh6, Acsl1, Copg2, Mmd, Ca3,
Hbb-bt, Ppt1, Klra17, RT1-Bb, Tmem176b, Zfp36l1, Arln, Dedd, Rpl34, Prr13, RT1-Db1, Acot9, Rpl30, Mef2c, Rpl27, Calm2, Rps24, Scpep1, Spon1, Rpl17, Rps9, Rpl10a, Rpl37a-ps12, Hexim1, Rps10,
Rplp1, Ctsb, Dab2, LOC257642, LOC100912093, Sparcl1, Fcho2, Ctnna1, Rpl37, Tubb4b, Rarres1, Arhgap18, Rpl23a, Igf1, Cdc42, Prnp, Cd36, Srsf5, H2az1, Snrpel1, Rps7, Cxcl12, Rpl3, Igsf10, Rpl8,
mt-Co1, Rad21, Serinc1, Ptprc, Fgl2, Cst3, Tjp1, LOC100910973, C7, Rreb1, Actr2, Rps17, Rps3, Psme2, S100a10, Ifitm1, LOC100363838, Vcam1, Rpl23, Matr3, Rab14, Ptp4a2, Rps5, Lyz2, Rpl7a,
Hmgb1-ps33, Rpl28, Cpa1, Tnnt2, Ctsl, Cxcl9, Pxdn, Pck1, Rpl15, C1qa, RT1-Da, Slfn2, Srsf2, Tpt1, Sned1, Rasd1, Gpnmb, Fau, Uba52, Lpar6, Rps20, Eif3f, Rpl36a, Rps2, Rps12,
Rpl13a, Myl12a, Rack1, C1s, Rpl26, Cfd, Cstb, Steap4, Igfbp3, Serping1, Cd74, Ccl2, Rpl9, Eif3e, Rps27a, Rps2-ps42, Ets1, C4a, Rpl27a, Oxct1, Sub1, Syne2, Rpl14, Rpl19, Srrm2,
Hbbl1, Dnase1l3, Akr1c8, Lgmn, Lamp2, Rps15, Mycbp2, Cxcl13, Igg-2a, Arpc5, Nfkbia, Srgn, Atp5mc3, Coro1a, Morc3, Nop53, Cytl1, Anxa5, Hspb1, Naca, Lgals3, Nfat5, Ahnak, LOC100362543, Rps11,
Ctss, Lcp1, Gpx3, Cpne3, mt-Cytb, Abcc9, LOC100360491, Plagl1, Actg1, Tmsb4x, Rpl12, Itm2b, Rpsa, Dhx15, Sdcbp, Fcgr2al1, Ndrg1, Pnliprp2, Ifitm3

Down-regulated or lower (306):
Tmbim6, Acta1, Skp1, Ndufs2, Atp5f1b, Slc25a3, Hspa5, Gbe1, Fabp4, G0s2, Uqcrb, Ndufab1, Col5a2, Tnnc2, Angptl8, Psmc2, Cd14, Hsd11b1, Prxl2a, Myl11, Ywhag, Gsta1, Col5a3, Cavin2, C6,
Plod1, Ndufb5, Xdh, Fth1, Trarg1, Lgals12, Palld, Dhcr7, Ckm, Tagln, Odf1, Adrb3, Bkgd, F3, Cox6a1, Ywhab, Tma7, Arxes1, Sdha, Myl1, Tnni2, Eepd1, Fkbp1a, Ces1d, Tmem43,
Lrrc58, Atf5, Ubc, Cat, Aldoa, Agmo, Col15a1, Gpt, Lipe, Hspd1, Hsdl2, Acss2, Dbi, Pygl, Uqcrfs1, Ccnd2, Ldha, Cidec, Pdcd4, Phyh, Gapdh, Serpina3n, Eif1a, Gnas, Pgk1,
Aco2, Mtarc2, Pgrmc2, Tubb2a, Hmgn1, Tmsb10, Timm23, Chchd10, Mocs2, Thrsp, Rgs7, Sdhb, Etfb, Echdc1, Etfa, Gatd3a, Pate4b, Mdh1, Ndufa11, Eno1, Ilrun, Slc22a3, Grifin, Rbp4, Hmgcs1,
Fah, Cdo1, Clic2, Taldo1, Timm8b, LOC100363662, Fads1, Ftl1, Hsd17b12, Cox4i1, Sod3, Plin4, Cox5a, Hsd17b4, Dld, Suclg1, Atp5f1a, Cav2, Fabp5, Ehd2, Hadhb, Cyb5a, Hsp90b1, Tuba1c, Fads3,
Rbp7, Cycs, Csad, Hsp90ab1, Hspe1, Psat1, Ifitm2, Atp5mg, Agt, Ackr3, Retsat, Scd, Atp5pd, Ccdc80, Aldh2, Slc1a5, Art3, Slc24a3, Akr1e2, Adig, Nnat, Uqcr11, Tecr, Mfap5, Apmap,
Acaa2, Ppia, Ndufb10, Cox6c, Cyb5r3, Rhoq, Micos13, Fitm2, Scara5, Ldhb, Itga1, Slc25a10, Aox1, Aco1, Otulinl, mt-Nd1, Acaca, S100b, Tkt, Col1a1, Aqp7, Ghr, Ndufb4, Slc25a1, Svs5,
Cox8a, Lum, Rnase2, Enpp1, Sdc2, Pdhb, Vegfb, Col3a1, Pten, Semg1, Ndufv2, Asns, Plaat3, Gcsh, Crisp2, Ndufa1, Cd302, Actb, Chchd2, Ndufs1, Glul, LOC100361467, Mcpt1, Myh4, Acvr1c,
Mgll, Fasn, Rpe, Rarres2, Sult1a1, Mtch2, Pgam1, Vdac3, LOC100360507, Oaz3, Ndufv1, Ptp4a1, Mpc1, Elovl6, Cmpk1, Crispld2, Me1, Coa5, Acly, Dgat2, Aoc3, Eif5a, Capns1, Ndufb3, Grcc10,
Dock11, Nme2, Coxfa4, Ca5b, Fbn1, Prkar2b, Serp1, Iscu, Clec3b, Gpd1, Atp2a1, mt-Nd2, Svs3a, Prm1, Glrx3, S100a11, Angptl4, Sparc, Acadl, Mtarc1, Serpinh1, Sun2, Pdzrn3, Agpat2, Cd151,
Aspn, Uqcr10, Vim, Tmed5, Pdia6, Loxl2, Lep, Idh3g, Hspa8, Sh3bgrl, Decr1, Col1a2, Cav1, Smcp, Cisd1, Clmp, Dgat1, Mpz, Pnpla2, Atp1a2, Eef1a1l2, Pkm, Aldh9a1, Dynll1, Itgb1,
Lyve1, Reep5, Rtn4, Hadh, Pc, Bcap31, Tpi1, Lgals1, Insig1, Phgdh, Atp5pb, Pdha1, Acad11, Prdx1, Nid2, Ctsd, Serpinf1, Anxa1, Cs, Sdhaf2, Prdx6, LOC100912446, Chpt1, Scp2, Ak2,
Cbr3, Ndrg2, Dlg2, Xbp1, Nnmt, Svs4

Study: GDS3102
